Caudal Neuron-Enriched Genes PMID20071532
Homo sapiens, Enrichr library HDSigDB Human 2021

Study: PMID:20071532
Set type: gene signatures collected for Huntington's disease research
Resource: https://www.hdinhd.org/

Genes (101):
- ADCYAP1R1 (ADCYAP receptor type I)
- AFF3 (ALF transcription elongation factor 3)
- ALDOC (aldolase, fructose-bisphosphate C)
- APBA3 (amyloid beta precursor protein binding family A member 3)
- ARHGAP20 (Rho GTPase activating protein 20)
- ASCL1 (achaete-scute family bHLH transcription factor 1)
- BRINP1 (BMP/retinoic acid inducible neural specific 1)
- C1QTNF12 (C1q and TNF related 12)
- CA10 (carbonic anhydrase 10 (inactive))
- CALB2 (calbindin 2)
- CDH4 (cadherin 4)
- CLVS1 (clavesin 1)
- CNTNAP2 (contactin associated protein 2)
- COL9A3 (collagen type IX alpha 3 chain)
- CPAP (centrosome assembly and centriole elongation protein)
- DAB1 (DAB adaptor protein 1)
- DACT1 (dishevelled binding antagonist of beta catenin 1)
- DCBLD1 (discoidin, CUB and LCCL domain containing 1)
- DCN (decorin)
- DLL1 (delta like canonical Notch ligand 1)
- DLL3 (delta like canonical Notch ligand 3)
- EPHA3 (EPH receptor A3)
- FGFR3 (fibroblast growth factor receptor 3)
- GAD1 (glutamate decarboxylase 1)
- GASK1B (golgi associated kinase 1B)
- GRIK3 (glutamate ionotropic receptor kainate type subunit 3)
- HAS2 (hyaluronan synthase 2)
- HOXA2 (homeobox A2)
- HOXA3 (homeobox A3)
- HOXA4 (homeobox A4)
- HOXA5 (homeobox A5)
- HOXB2 (homeobox B2)
- HOXB3 (homeobox B3)
- HOXB4 (homeobox B4)
- HOXB5 (homeobox B5)
- HOXB6 (homeobox B6)
- HOXB7 (homeobox B7)
- HOXB8 (homeobox B8)
- HOXC4 (homeobox C4)
- HOXC5 (homeobox C5)
- HOXD1 (homeobox D1)
- HOXD3 (homeobox D3)
- HOXD4 (homeobox D4)
- HS3ST5 (heparan sulfate-glucosamine 3-sulfotransferase 5)
- IGFBP4 (insulin like growth factor binding protein 4)
- IQGAP2 (IQ motif containing GTPase activating protein 2)
- LHFPL6 (LHFPL tetraspan subfamily member 6)
- LRATD1 (LRAT domain containing 1)
- MARCHF4 (membrane associated ring-CH-type finger 4)
- MEIS1 (Meis homeobox 1)
- MEIS2 (Meis homeobox 2)
- MIAT (myocardial infarction associated transcript)
- MIR124-1HG (MIR124-1 host gene)
- MXRA7 (matrix remodeling associated 7)
- NCOA1 (nuclear receptor coactivator 1)
- NDNF (neuron derived neurotrophic factor)
- NKX6-1 (NK6 homeobox 1)
- NR2F1 (nuclear receptor subfamily 2 group F member 1)
- NRIP1 (nuclear receptor interacting protein 1)
- NRSN1 (neurensin 1)
- NTRK2 (neurotrophic receptor tyrosine kinase 2)
- NUDT4 (nudix hydrolase 4)
- PAG1 (phosphoprotein membrane anchor with glycosphingolipid microdomains 1)
- PALLD (palladin, cytoskeletal associated protein)
- PCP4 (Purkinje cell protein 4)
- PDGFRA (platelet derived growth factor receptor alpha)
- PIK3R1 (phosphoinositide-3-kinase regulatory subunit 1)
- PLCB1 (phospholipase C beta 1)
- PLCB4 (phospholipase C beta 4)
- PLPP3 (phospholipid phosphatase 3)
- PON2 (paraoxonase 2)
- PPP1R3C (protein phosphatase 1 regulatory subunit 3C)
- PRKCE (protein kinase C epsilon)
- PTPN3 (protein tyrosine phosphatase non-receptor type 3)
- PTPRK (protein tyrosine phosphatase receptor type K)
- PTPRZ1 (protein tyrosine phosphatase receptor type Z1)
- RAMP3 (receptor activity modifying protein 3)
- RGMB (repulsive guidance molecule BMP co-receptor b)
- RSRC1 (arginine and serine rich coiled-coil 1)
- SEMA3A (semaphorin 3A)
- SEMA5B (semaphorin 5B)
- SHOX2 (SHOX homeobox 2)
- SHROOM2 (shroom family member 2)
- SKAP2 (src kinase associated phosphoprotein 2)
- SLC15A2 (solute carrier family 15 member 2)
- SLC2A14 (solute carrier family 2 member 14)
- SLC2A3 (solute carrier family 2 member 3)
- SORL1 (sortilin related receptor 1)
- SPARCL1 (SPARC like 1)
- SPOCK1 (SPARC (osteonectin), cwcv and kazal like domains proteoglycan 1)
- TAC1 (tachykinin precursor 1)
- TMEM178A (transmembrane protein 178A)
- TMEM255A (transmembrane protein 255A)
- TMTC2 (transmembrane O-mannosyltransferase targeting cadherins 2)
- TSHZ2 (teashirt zinc finger homeobox 2)
- TTR (transthyretin)
- VAV3 (vav guanine nucleotide exchange factor 3)
- VCAN (versican)
- VGLL3 (vestigial like family member 3)
- WSCD1 (WSC domain sialate O sulfotransferase 1)
- ZNF703 (zinc finger protein 703)
